Organism: Homo sapiens
Source: Harmonizome dataset Carcinogenome Chemical Perturbation Carcinogenicity Signatures
Set type: small molecule perturbation
Association: gene-small molecule perturbation associations by differential expression of gene following small molecule perturbation
Measurement: gene expression by L1000 assay

Increased expression (306):
PPP1R13B, ABCC5, AXIN1, COMP, TBP, CCNA1, E2F2, EDN1, HBA1, HERC6, KIF5C, ACAA1, GARRE1, BAMBI, RALA, SOCS2, TSSK2, PSMB1, XRCC3, SLC25A13, DYNLT1, EPS8, CIAO3, DHX58, PRAMEF26,
CNRIP1, PIGQ, TAB1, CINP, NAXD, ANO3, COL18A1, DHCR24, SOD3, TMEM223, SNED1, BRDT, GSTT2B, HBB, GPR6, MSMB, POLE, ADGRF5, RASSF9, FBXL8, LGALS12, TNP1, SCRT1, BCAM, HOXB8,
ZNF211, MSH5, CABIN1, CLDN1, RNF123, RNF31, WDR62, HPS6, GPR4, FGF17, GABRA4, PCP4, DCAF15, CCDC70, NRSN2, WDR25, ENTPD3, SSTR4, AKAP3, TSSK1B, NKX2-8, GPATCH3, KCNQ4, MTOR, OTOR,
ZNF76, FGFR3, ZNF12, POU6F2, EGF, ASIC3, SERHL2, E2F1, OVOL2, PRM2, SLC61A1, CCKAR, TSGA10, ATP12A, TLX2, DTNB, FGF20, RAD54L, ZNF35, AP5S1, POU3F4, DNAH6, ARHGAP8, FOXD2, AIRE,
SEC14L4, ABCB8, INHBB, PISD, ELF3, CDT1, GSDMB, FOXN1, REXO5, VPS16, ACP3, PHKG2, GRIK4, CNKSR1, GPN2, ONECUT2, TTC12, UCP3, DNAI2, CERS4, POLD1, SHH, ADRB1, PCDHGA1, KCNE1,
OR2B6, GLRA1, BICRA, HSFX2, ZBTB7C, FBXO34, ABCA4, MRLN, INPP5A, KIF22, H2AB2, SOX21, TGM5, RFX2, GJA5, MPIG6B, DNASE1, HIGD1B, TMEM222, EDN2, BFSP1, ATP11B, GNA15, HOXA3, PPEF1,
NTRK1, CRYGA, ZNF688, GABRG3, LMO1, CAPN10, E4F1, ACVR2B, PLEKHH3, TSKS, DNMT3L, ZBTB7B, IGFBP2, GEMIN8, HAND2, TEC, ADGRB1, DRC11, EXPH5, ENDOU, AKAP4, CYP4F12, ZNF280B, BTG4, CNGA1,
UBQLN3, GFRA3, STMN3, TAF7L, LILRA5, CCHCR1, PRND, FOXL1, PSORS1C1, ADRA1B, IFIT1, DBF4B, GK2, PPP4C, HPCA, FRAS1, ZC2HC1C, SCN10A, USP5, HECTD4, ZNF442, SDF4, CASP5, MTG1, TPSD1,
RCVRN, ZMYND10, PCDHGA11, PDHA2, INTS11, LOC124906741, GBX2, PGP, PRAMEF13, PECR, RNF186, YPEL1, RXFP3, TARBP2, ZNF350, CACNA1E, FGF18, PPP1R8, ST8SIA2, RECQL4, KLK14, RAB40C, GSTZ1, GJA9, ZBTB3,
EFNA2, CYP2C18, FSHR, OMP, IRGC, ACTL7B, RASSF7, SLC18A3, TOP3B, CHRNA3, SPATA31A3, KCNK7, ZBTB48, TP73, GMPR, BPY2B, FARP2, CENPB, TACR3, TRIM46, RND1, FGF3, MMP15, CCDC40, GPER1,
KANK3, IMPG2, ATXN3L, DNAJC17, CDK19, TMEM121, KIF17, TEX28, PRRG2, RERGL, CATSPERG, CCDC177, TP53AIP1, PROP1, DNAH3, NEUROG2, SERPINA6, GUCY2D, SMARCB1, RASL11B, PHOX2B, PLPP1, EDDM3B, PXDNL, CDX4,
KCNG2, PITPNM3, GNGT1, HROB, CISH, ZNRF4, DRD1, TRPC7, TRMT61A, CHST4, KLK11, KRI1, DDX4, CAMK2B, TKTL1, ALOX15B, UPK3A, PRMT8, EEF1AKMT4-ECE2, IMPG1, GPR173, MYH13, DDX60, TSBP1, LIM2,
GNG13, TRAIP, PCDHA2, C8G, TEF, AGBL2

Decreased expression (75):
- SLC35F2 (solute carrier family 35 member F2)
- UFM1 (ubiquitin fold modifier 1)
- CCNB1 (cyclin B1)
- VDAC1 (voltage dependent anion channel 1)
- COTL1 (coactosin like F-actin binding protein 1)
- JMJD6 (jumonji domain containing 6, arginine demethylase and lysine hydroxylase)
- HMG20B (high mobility group 20B)
- SAP30BP (SAP30 binding protein)
- PCCB (propionyl-CoA carboxylase subunit beta)
- PRPSAP1 (phosphoribosyl pyrophosphate synthetase associated protein 1)
- TEX10 (testis expressed 10)
- TXNRD1 (thioredoxin reductase 1)
- MTR (5-methyltetrahydrofolate-homocysteine methyltransferase)
- PFN1 (profilin 1)
- RBM34 (RNA binding motif protein 34)
- DNAJC24 (DnaJ heat shock protein family (Hsp40) member C24)
- PFDN2 (prefoldin subunit 2)
- IKZF5 (IKAROS family zinc finger 5)
- TOMM20 (translocase of outer mitochondrial membrane 20)
- MSL2 (MSL complex subunit 2)
- KRT14 (keratin 14)
- PIM2 (Pim-2 proto-oncogene, serine/threonine kinase)
- GRWD1 (glutamate rich WD repeat containing 1)
- SRSF2 (serine and arginine rich splicing factor 2)
- SNCA (synuclein alpha)
- UCK2 (uridine-cytidine kinase 2)
- THAP11 (THAP domain containing 11)
- RHBDF2 (rhomboid 5 homolog 2)
- MYDGF (myeloid derived growth factor)
- ISOC1 (isochorismatase domain containing 1)
- AK6 (adenylate kinase 6)
- PPIC (peptidylprolyl isomerase C)
- MSN (moesin)
- UBE3C (ubiquitin protein ligase E3C)
- SREK1 (splicing regulatory glutamic acid and lysine rich protein 1)
- MYC (MYC proto-oncogene, bHLH transcription factor)
- S100A11 (S100 calcium binding protein A11)
- UBE2V2 (ubiquitin conjugating enzyme E2 V2)
- UAP1 (UDP-N-acetylglucosamine pyrophosphorylase 1)
- YIPF5 (Yip1 domain family member 5)
- CXCL8 (C-X-C motif chemokine ligand 8)
- LPGAT1 (lysophosphatidylglycerol acyltransferase 1)
- RIOK2 (RIO kinase 2)
- SLC7A5 (solute carrier family 7 member 5)
- ATP5PD (ATP synthase peripheral stalk subunit d)
- TUBA4A (tubulin alpha 4a)
- MEX3C (mex-3 RNA binding family member C)
- LAX1 (lymphocyte transmembrane adaptor 1)
- CLNS1A (chloride nucleotide-sensitive channel 1A)
- CFAP20 (cilia and flagella associated protein 20)
- ECD (ecdysoneless cell cycle regulator)
- ARF1 (ARF GTPase 1)
- FOSL1 (FOS like 1, AP-1 transcription factor subunit)
- SPCS2 (signal peptidase complex subunit 2)
- NCK2 (NCK adaptor protein 2)
- LRRC59 (leucine rich repeat containing 59)
- CCDC90B (coiled-coil domain containing 90B)
- MRPL23 (mitochondrial ribosomal protein L23)
- AATF (apoptosis antagonizing transcription factor)
- CMC2 (C-X9-C motif containing 2)
- ARCN1 (archain 1 coat protein complex I subunit delta)
- PFKP (phosphofructokinase, platelet)
- KIF2A (kinesin family member 2A)
- NOP10 (NOP10 ribonucleoprotein)
- RPS6KB1 (ribosomal protein S6 kinase B1)
- CARMIL1 (capping protein regulator and myosin 1 linker 1)
- DONSON (DNA replication fork stabilization factor DONSON)
- CRLF3 (cytokine receptor like factor 3)
- FER (FER tyrosine kinase)
- PTTG1 (PTTG1 regulator of sister chromatid separation, securin)
- ARL17B (ARF like GTPase 17B)
- PKIG (cAMP-dependent protein kinase inhibitor gamma)
- KLF10 (KLF transcription factor 10)
- UBA5 (ubiquitin like modifier activating enzyme 5)
- ANXA5 (annexin A5)

Set: CRCGN016_MCF10A.TP53.M_24H:D15
2,4,5-trichlorophenoxyacetic acid 11.22 um perturbation at 24 h in MCF10A.TP53.M (Carcinogenome)
